Organism: Homo sapiens
Source: Harmonizome dataset CMAP Signatures of Differentially Expressed Genes for Small Molecules
Set type: small molecule perturbation
Association: gene-small molecule associations by differential expression of gene following small molecule perturbation
Measurement: gene expression by microarray

Increased expression (99):
- CORO1A (coronin 1A)
- FYN (FYN proto-oncogene, Src family tyrosine kinase)
- DLX2 (distal-less homeobox 2)
- ZNF589 (zinc finger protein 589)
- SH3GL3 (SH3 domain containing GRB2 like 3, endophilin A3)
- MYL10 (myosin light chain 10)
- N4BP2L2 (NEDD4 binding protein 2 like 2)
- TSC2 (TSC complex subunit 2)
- PIGV (phosphatidylinositol glycan anchor biosynthesis class V)
- UBE4B (ubiquitination factor E4B)
- CDKN2D (cyclin dependent kinase inhibitor 2D)
- RAB40B (RAB40B, member RAS oncogene family)
- SLC35A3 (solute carrier family 35 member A3)
- LDLRAP1 (low density lipoprotein receptor adaptor protein 1)
- AHCYL2 (adenosylhomocysteinase like 2)
- CCNG2 (cyclin G2)
- LARP7 (La ribonucleoprotein 7, transcriptional regulator)
- BAIAP3 (BAI1 associated protein 3)
- SOD2 (superoxide dismutase 2)
- EFNA3 (ephrin A3)
- FAM89B (family with sequence similarity 89 member B)
- PKD1 (polycystin 1, transient receptor potential channel interacting)
- ZNF365 (zinc finger protein 365)
- TNFRSF13B (TNF receptor superfamily member 13B)
- CHST12 (carbohydrate sulfotransferase 12)
- GMPR (guanosine monophosphate reductase)
- SLC9A1 (solute carrier family 9 member A1)
- AHNAK2 (AHNAK nucleoprotein 2)
- KIFAP3 (kinesin associated protein 3)
- SCML1 (Scm polycomb group protein like 1)
- MMD (monocyte to macrophage differentiation associated)
- BAIAP2 (BAR/IMD domain containing adaptor protein 2)
- FGFR1 (fibroblast growth factor receptor 1)
- OASL (2'-5'-oligoadenylate synthetase like)
- ZNF771 (zinc finger protein 771)
- PIK3C3 (phosphatidylinositol 3-kinase catalytic subunit type 3)
- RAB3A (RAB3A, member RAS oncogene family)
- TXNIP (thioredoxin interacting protein)
- SFXN3 (sideroflexin 3)
- DBP (D-box binding PAR bZIP transcription factor)
- RAB29 (RAB29, member RAS oncogene family)
- DENND3 (DENN domain containing 3)
- RNF24 (ring finger protein 24)
- CFAP70 (cilia and flagella associated protein 70)
- SNN (stannin)
- GLRX (glutaredoxin)
- GUCA1B (guanylate cyclase activator 1B)
- FAM50B (family with sequence similarity 50 member B)
- EXTL2 (exostosin like glycosyltransferase 2)
- BNIP3L (BCL2 interacting protein 3 like)
- WDR47 (WD repeat domain 47)
- TRAPPC14 (trafficking protein particle complex subunit 14)
- CHRM4 (cholinergic receptor muscarinic 4)
- CNKSR1 (connector enhancer of kinase suppressor of Ras 1)
- PITPNM1 (phosphatidylinositol transfer protein membrane associated 1)
- ZNF394 (zinc finger protein 394)
- MCOLN1 (mucolipin TRP cation channel 1)
- SERPINI1 (serpin family I member 1)
- INSIG2 (insulin induced gene 2)
- STAT3 (signal transducer and activator of transcription 3)
- SPSB3 (splA/ryanodine receptor domain and SOCS box containing 3)
- STON1 (stonin 1)
- SERINC5 (serine incorporator 5)
- FGD6 (FYVE, RhoGEF and PH domain containing 6)
- TRIM2 (tripartite motif containing 2)
- CD2 (CD2 molecule)
- PDE4A (phosphodiesterase 4A)
- PPARD (peroxisome proliferator activated receptor delta)
- BIK (BCL2 interacting killer)
- FSCN1 (fascin actin-bundling protein 1)
- RRBP1 (ribosome binding protein 1)
- STX12 (syntaxin 12)
- AMT (aminomethyltransferase)
- SAT1 (spermidine/spermine N1-acetyltransferase 1)
- KIF5C (kinesin family member 5C)
- COPZ2 (coat protein complex I subunit zeta 2)
- GYPB (glycophorin B (MNS blood group))
- RAB8B (RAB8B, member RAS oncogene family)
- RTN2 (reticulon 2)
- DNAJC6 (DnaJ heat shock protein family (Hsp40) member C6)
- CHAC1 (ChaC glutathione specific gamma-glutamylcyclotransferase 1)
- ZCCHC24 (zinc finger CCHC-type containing 24)
- SNAI1 (snail family transcriptional repressor 1)
- RIPK4 (receptor interacting serine/threonine kinase 4)
- MBNL2 (muscleblind like splicing regulator 2)
- WIPI1 (WD repeat domain, phosphoinositide interacting 1)
- GIT2 (GIT ArfGAP 2)
- CNP (2',3'-cyclic nucleotide 3' phosphodiesterase)
- TULP3 (TUB like protein 3)
- ZNF324 (zinc finger protein 324)
- ASAP3 (ArfGAP with SH3 domain, ankyrin repeat and PH domain 3)
- CYP46A1 (cytochrome P450 family 46 subfamily A member 1)
- AQP3 (aquaporin 3 (Gill blood group))
- LBP (lipopolysaccharide binding protein)
- HIF1AN (hypoxia inducible factor 1 subunit alpha inhibitor)
- GRB10 (growth factor receptor bound protein 10)
- CHRNA2 (cholinergic receptor nicotinic alpha 2 subunit)
- F2RL1 (F2R like trypsin receptor 1)
- BMP7 (bone morphogenetic protein 7)

Decreased expression (100):
- ACKR3 (atypical chemokine receptor 3)
- ADNP (activity dependent neuroprotector homeobox)
- ALKBH4 (alkB homolog 4, lysine demethylase)
- ARHGEF10L (Rho guanine nucleotide exchange factor 10 like)
- AXIN1 (axin 1)
- BAGE (B melanoma antigen)
- BHMT (betaine--homocysteine S-methyltransferase)
- C1orf159 (chromosome 1 open reading frame 159)
- CA11 (carbonic anhydrase 11 (inactive))
- CAV3 (caveolin 3)
- CBR3 (carbonyl reductase 3)
- CCL21 (C-C motif chemokine ligand 21)
- CCNL2 (cyclin L2)
- CCNP (cyclin P)
- CDH3 (cadherin 3)
- CLCF1 (cardiotrophin like cytokine factor 1)
- CLPB (ClpB family mitochondrial disaggregase)
- COIL (coilin)
- CRYM (crystallin mu)
- CTNNBIP1 (catenin beta interacting protein 1)
- DAGLA (diacylglycerol lipase alpha)
- DENND2D (DENN domain containing 2D)
- DKK1 (dickkopf Wnt signaling pathway inhibitor 1)
- DUSP22 (dual specificity phosphatase 22)
- EGR3 (early growth response 3)
- ELP6 (elongator acetyltransferase complex subunit 6)
- EPHA4 (EPH receptor A4)
- ESRP2 (epithelial splicing regulatory protein 2)
- EVPL (envoplakin)
- EXOC3 (exocyst complex component 3)
- FAM110D (family with sequence similarity 110 member D)
- FJX1 (four-jointed box kinase 1)
- FOLR2 (folate receptor beta)
- FOXC1 (forkhead box C1)
- FOXRED2 (FAD dependent oxidoreductase domain containing 2)
- GATA3 (GATA binding protein 3)
- GLRA2 (glycine receptor alpha 2)
- GMIP (GEM interacting protein)
- GRWD1 (glutamate rich WD repeat containing 1)
- H4C11 (H4 clustered histone 11)
- HDAC11 (histone deacetylase 11)
- HIRIP3 (HIRA interacting protein 3)
- HIVEP3 (HIVEP zinc finger 3)
- INHBB (inhibin subunit beta B)
- IRS1 (insulin receptor substrate 1)
- KDM5D (lysine demethylase 5D)
- KEAP1 (kelch like ECH associated protein 1)
- KLHL3 (kelch like family member 3)
- KRI1 (KRI1 homolog)
- LLPH (LLP homolog, long-term synaptic facilitation factor)
- LRFN4 (leucine rich repeat and fibronectin type III domain containing 4)
- MEPCE (methylphosphate capping enzyme)
- MEPE (matrix extracellular phosphoglycoprotein)
- MEX3C (mex-3 RNA binding family member C)
- MRPL35 (mitochondrial ribosomal protein L35)
- MYC (MYC proto-oncogene, bHLH transcription factor)
- MYH7 (myosin heavy chain 7)
- NFKBIA (NFKB inhibitor alpha)
- NMD3 (NMD3 ribosome export adaptor)
- NNAT (neuronatin)
- NUP62 (nucleoporin 62)
- PCDHB6 (protocadherin beta 6)
- PLCD1 (phospholipase C delta 1)
- POGLUT1 (protein O-glucosyltransferase 1)
- PPCDC (phosphopantothenoylcysteine decarboxylase)
- PPP1R8 (protein phosphatase 1 regulatory subunit 8)
- PRDM14 (PR/SET domain 14)
- PRMT3 (protein arginine methyltransferase 3)
- PSME3IP1 (proteasome activator subunit 3 interacting protein 1)
- PTPN7 (protein tyrosine phosphatase non-receptor type 7)
- QTRT1 (queuine tRNA-ribosyltransferase catalytic subunit 1)
- RASGRP1 (RAS guanyl releasing protein 1)
- RBM10 (RNA binding motif protein 10)
- RHOH (ras homolog family member H)
- SCAF8 (SR-related CTD associated factor 8)
- SEMA4C (semaphorin 4C)
- SERPINH1 (serpin family H member 1)
- SETD1A (SET domain containing 1A, histone lysine methyltransferase)
- SETD1B (SET domain containing 1B, histone lysine methyltransferase)
- SLC10A3 (solute carrier family 10 member 3)
- SLC27A3 (solute carrier family 27 member 3)
- SLC6A14 (solute carrier family 6 member 14)
- SMG9 (SMG9 nonsense mediated mRNA decay factor)
- SNRNP35 (small nuclear ribonucleoprotein U11/U12 subunit 35)
- SOAT2 (sterol O-acyltransferase 2)
- SREK1 (splicing regulatory glutamic acid and lysine rich protein 1)
- ST3GAL1 (ST3 beta-galactoside alpha-2,3-sialyltransferase 1)
- STC2 (stanniocalcin 2)
- TCEA2 (transcription elongation factor A2)
- TDRD12 (tudor domain containing 12)
- TGIF1 (TGFB induced factor homeobox 1)
- TNNI3 (troponin I3, cardiac type)
- TRAF6 (TNF receptor associated factor 6)
- TSPAN15 (tetraspanin 15)
- URGCP (upregulator of cell proliferation)
- VTCN1 (V-set domain containing T cell activation inhibitor 1)
- WDR13 (WD repeat domain 13)
- XBP1 (X-box binding protein 1)
- ZIC1 (Zic family zinc finger 1)
- ZMIZ1 (zinc finger MIZ-type containing 1)

Set: valproic acid-345
